Organism: Homo sapiens
Source: Harmonizome dataset LINCS L1000 CMAP Signatures of Differentially Expressed Genes for Small Molecules
Set type: small molecule perturbation
Association: gene-small molecule associations by differential expression of gene following small molecule perturbation
Measurement: gene expression by L1000 assay

Increased expression (40):
1060P11.3, ADGRG2, CCL20, CD52, CLU, CTSL, DDIT4, DSC2, DUSP1, FTH1, GCLM, HMOX1, HOPX, HSPB8, IGFBP3, IL1RN, JUN, KRT16, KRT6A, LY6D, MAFB, ME1, MIR22HG, MT1M, NQO2,
PAPSS2, S100A2, S100A7, S100P, SFN, SLC7A11, SLC7A5, SPRR1A, SPRR1B, SPRR2B, SPRR3, SQSTM1, TXNRD1, TYMP, UGDH

Decreased expression (26):
SPDEF, MPO, DUSP4, NRN1, HOXA10, IGFBP2, TFF3, CLEC2B, AQP1, MXRA5, LOC100505650, PLAT, CDK1, CCNB1IP1, LIPA, ADH1B, DUSP6, HES1, SPARC, HPGD, UGT2B28, SFRP1, AGR2, OLFML2A, TRIM2,
SOX4

Set: BRD-K61718261_NCGC00182361-01_PC3_24.0_h_10.0_um
